Darinaparsin_Hs 766T
Homo sapiens, Harmonizome dataset Tahoe Therapeutics Tahoe 100M Perturbation Atlas

Darinaparsin perturbation in Hs 766T cell line (Tahoe Therapeutics)

Set type: drug perturbation
Association: gene-drug perturbation associations by differential expression of gene following drug perturbation
Measurement: gene expression by RNA-seq

Increased expression (100):
MT2A, TMSB10, HSP90B1, APLP2, MYH9, VCL, RPS12, INTS6, B2M, RPS3, HSPA5, MSN, BCL2L1, RPS19, ALDH3A1, BRD2, CLU, ALCAM, PHLDB2, CEMIP, TBC1D8, PTMA, MBNL1, HERPUD1, PDIA3,
CORO2A, HSD17B2, FNDC3B, CALR, ARL6IP1, ANGPTL4, SEC31A, MCL1, PTPN13, SFTPA2, ANKRD33B, RPL23, MDM2, RPL37A, RPS17, SRRM1, CYB5R3, COXFA4, SH3BGRL3, ZCCHC7, TNS4, ATP5F1E, HNRNPA1, ACBD3, ANKRD12,
KMT2E, RPS2, NUCB2, GARS1, LUZP1, NDEL1, COG5, SETX, TMED9, RNF145, CHMP5, PPP1R15A, IFI27, YTHDC1, KRT17, ID1, MGP, USO1, CUL3, DSCAM, AKAP12, KRT6A, RPL21, TOP1, METTL15,
IFI6, SLC25A5, RPL17-C18orf32, STC1, NAP1L1, LUC7L3, ATP1A4, RPL9, ZSWIM6, YBX3, KDM2A, SFPQ, SEMA4A, BCAR3, NBEA, MIDN, DDX5, DLG1, P4HB, ATF4, PPP3CA, GPRC5A, PSEN1, DUSP4, FRMD8

Decreased expression (100):
- TIMP3 (TIMP metallopeptidase inhibitor 3)
- MTSS1 (MTSS I-BAR domain containing 1)
- RAI14 (retinoic acid induced 14)
- PALM2AKAP2 (PALM2 and AKAP2 fusion)
- CD44 (CD44 molecule (IN blood group))
- SULF1 (sulfatase 1)
- ST3GAL6 (ST3 beta-galactoside alpha-2,3-sialyltransferase 6)
- AHNAK (AHNAK nucleoprotein)
- GAPDH (glyceraldehyde-3-phosphate dehydrogenase)
- S100A10 (S100 calcium binding protein A10)
- PODXL (podocalyxin like)
- NAV2 (neuron navigator 2)
- ABI3BP (ABI family member 3 binding protein)
- CD55 (CD55 molecule (Cromer blood group))
- MEF2A (myocyte enhancer factor 2A)
- SLC35F3 (solute carrier family 35 member F3)
- IL1RAPL1 (interleukin 1 receptor accessory protein like 1)
- FTH1 (ferritin heavy chain 1)
- LAMC2 (laminin subunit gamma 2)
- EMP1 (epithelial membrane protein 1)
- MKI67 (marker of proliferation Ki-67)
- ANXA2 (annexin A2)
- PGK1 (phosphoglycerate kinase 1)
- DOK5 (docking protein 5)
- KCNMA1 (potassium calcium-activated channel subfamily M alpha 1)
- PDE4D (phosphodiesterase 4D)
- DDX60L (DExD/H-box 60 like)
- SULF2 (sulfatase 2)
- TRIO (trio Rho guanine nucleotide exchange factor)
- DPYD (dihydropyrimidine dehydrogenase)
- CALB1 (calbindin 1)
- TPM4 (tropomyosin 4)
- HSPG2 (heparan sulfate proteoglycan 2)
- CDK6 (cyclin dependent kinase 6)
- LDHA (lactate dehydrogenase A)
- EXT1 (exostosin glycosyltransferase 1)
- CDH11 (cadherin 11)
- SLC5A3 (solute carrier family 5 member 3)
- PSD3 (pleckstrin and Sec7 domain containing 3)
- ASAP1 (ArfGAP with SH3 domain, ankyrin repeat and PH domain 1)
- HIVEP3 (HIVEP zinc finger 3)
- CAV1 (caveolin 1)
- NFATC2 (nuclear factor of activated T cells 2)
- MYOF (myoferlin)
- ZMYND8 (zinc finger MYND-type containing 8)
- TNS3 (tensin 3)
- RIGI (RNA sensor RIG-I)
- OSMR (oncostatin M receptor)
- KCNK1 (potassium two pore domain channel subfamily K member 1)
- LOC112694756 (uncharaterized LOC112694756)
- YWHAZ (tyrosine 3-monooxygenase/tryptophan 5-monooxygenase activation protein zeta)
- SCD (stearoyl-CoA desaturase)
- IFIT3 (interferon induced protein with tetratricopeptide repeats 3)
- NDRG1 (N-myc downstream regulated 1)
- CAMK2D (calcium/calmodulin dependent protein kinase II delta)
- PTK2 (protein tyrosine kinase 2)
- MACF1 (microtubule actin crosslinking factor 1)
- FN1 (fibronectin 1)
- KLF5 (KLF transcription factor 5)
- BHLHE40 (basic helix-loop-helix family member e40)
- RICTOR (RPTOR independent companion of MTOR complex 2)
- ESYT2 (extended synaptotagmin 2)
- ENO1 (enolase 1)
- PLS3 (plastin 3)
- MYO10 (myosin X)
- XPO1 (exportin 1)
- DDX17 (DEAD-box helicase 17)
- RNF217 (ring finger protein 217)
- ERC2 (ELKS/RAB6-interacting/CAST family member 2)
- ABTB2 (ankyrin repeat and BTB domain containing 2)
- BMAL2 (basic helix-loop-helix ARNT like 2)
- LRRFIP1 (LRR binding FLII interacting protein 1)
- CDCP1 (CUB domain containing protein 1)
- CUX1 (cut like homeobox 1)
- ACTN4 (actinin alpha 4)
- TXNRD1 (thioredoxin reductase 1)
- IGF2 (insulin like growth factor 2)
- B4GALT5 (beta-1,4-galactosyltransferase 5)
- GBE1 (1,4-alpha-glucan branching enzyme 1)
- SMYD3 (SET and MYND domain containing 3)
- RAD51B (RAD51 paralog B)
- MARK3 (microtubule affinity regulating kinase 3)
- TMSB4X (thymosin beta 4 X-linked)
- HMGA2 (high mobility group AT-hook 2)
- ASPH (aspartate beta-hydroxylase)
- HLA-E (major histocompatibility complex, class I, E)
- ABCA1 (ATP binding cassette subfamily A member 1)
- UBC (ubiquitin C)
- SEMA4B (semaphorin 4B)
- ITGA3 (integrin subunit alpha 3)
- CNTNAP3 (contactin associated protein family member 3)
- LDLR (low density lipoprotein receptor)
- SLC14A1 (solute carrier family 14 member 1 (Kidd blood group))
- UTRN (utrophin)
- CAPN2 (calpain 2)
- EPB41L1 (erythrocyte membrane protein band 4.1 like 1)
- RALY (RALY heterogeneous nuclear ribonucleoprotein)
- IFIT2 (interferon induced protein with tetratricopeptide repeats 2)
- TPT1 (tumor protein, translationally-controlled 1)
- RABGAP1L (RAB GTPase activating protein 1 like)
